PRKAB1
Homo sapiens, Harmonizome dataset LINCS L1000 CMAP CRISPR Knockout Consensus Signatures

protein kinase, AMP-activated, beta 1 non-catalytic subunit. The protein encoded by this gene is a regulatory subunit of the AMP-activated protein kinase (AMPK). AMPK is a heterotrimer consisting of an alpha catalytic subunit, and non-catalytic beta and gamma subunits. AMPK is an important energy-sensing enzyme that monitors cellular energy status. In response to cellular metabolic stresses, AMPK is activated, and thus phosphorylates and inactivates acetyl-CoA carboxylase (ACC) and beta-hydroxy beta-methylglutaryl-CoA reductase (HMGCR), key enzymes involved in regulating de novo biosynthesis of fatty acid and cholesterol. This subunit may be a positive regulator of AMPK activity. The myristoylation and phosphorylation of this subunit have been shown to affect the enzyme activity and cellular localization of AMPK. This subunit may also serve as an adaptor molecule mediating the association of the AMPK complex. [provided by RefSeq, Jul 2008] (NCBI Entrez Gene Database, 5564)

Link: https://ncbi.nlm.nih.gov/gene/5564
Set type: gene perturbation
Association: gene-gene associations by differential expression of gene A following perturbation of gene B
Measurement: gene expression by L1000 assay

Increased expression (250):
WDR7, CHAC1, BHLHE41, TCN1, SCGB2A1, HSPA1A, SMC1A, MSLN, KLK10, LCN2, ADD3, LXN, ATF3, SPRR3, CFD, TFF1, CHST15, NRCAM, SPINK1, KRT19, SFRP4, TXNL1, CNOT4, PAN2, CLDN10,
TFPI2, ASS1, HSPA6, TNNT1, RARRES1, MUC16, ASRGL1, MUC5AC, HSPH1, ELF1, METRN, RGS4, MME, KRT23, EIF5A, MYRF, ALDH1A1, NARS1, RRAGD, S100P, HMOX1, RPS27L, CYBA, DHRS2, AKAP12,
PLAAT3, SRPX2, SERPINB5, MAL, MVP, NID2, GPX2, TM4SF1, SERPINA1, CLEC11A, CDKN1A, VNN1, H2AC6, MUC5B, CRYAB, HTRA1, NPAS2, ECM1, UGT2B28, AREG, LGALS13, ANXA1, THBS2, ACKR3, ASXL2,
MFAP3L, KLK6, PABPC4, AHNAK2, BIK, IGF1R, CERT1, VAMP8, RHOBTB1, IL1R1, SERPINB1, LIPG, KHDRBS3, CYBB, MMP10, EPS8L1, MTUS1, RAB11FIP1, MEG3, SLPI, ADAMTS1, THBS1, GREB1, NPIPB3, F2RL1,
KRT8, RAP1GAP2, SCG5, SLC30A1, SRPX, TSPAN8, CRIP1, PRRG1, TNFAIP3, ADIRF, DACT1, TSPO, ASPA, MBL2, WARS1, PITX3, DDX11, XIC, MRPS31, TRIM29, NPY1R, OXTR, LARP6, GULP1, COPG1,
ELF3, YPEL5, VPS4B, UPP1, MID1IP1, EVI2A, GPX1, TRIM22, HTR2B, STEAP1, TST, ISG20, RIPK2, NOLC1, SERPINA5, MAFB, INSR, RTCA, PEG3, ZC3H13, SOX17, TCIRG1, HOMER1, STK10, ZBED2,
PI3, UCP2, TSLIG3A, SELE, SORL1, HGF, TM4SF4, KLF2, SLC38A2, PSCA, GATA6, ENPP1, ATP1A2, ATP6V1H, OLFM4, FOSB, RRAD, GM2A, ATP6V0B, FOXO1, ANO1, IL15, TADA2A, MT1H, MBD2,
CXCL5, WSB1, MAP2K3, GPR137B, ROBO1, KIAA0040, TAGLN, MFSD1, TNIP1, MT1X, DCN, PUDP, OLFML3, SLC67A1, CAST, PSMD4, CALB1, CXCL8, KLHL24, MYOF, TSPAN1, MTIF2, DNAJC12, ARHGAP26, SNCA,
KRT13, GCNT3, MFAP5, BAMBI, COBL, NFATC1, CLTB, GOLGA8A, SLC7A7, GLIPR1, TMEM47, TPP1, TMBIM1, ARPC1B, C21orf91, RTN3, SLC19A2, H2BC5, CNN1, ABAT, DNAJB1, CFI, STON1, SERPINB8, IL1RN,
MMP12, PLLP, COX7A1, WWC1, ZFP36L2, LTBP2, MT1F, SSPN, STS, TSPAN14, TALDO1, GJA1, SPSB1, CCN2, FUT8, POLR2D, IL1R2, PODXL, MAPT, MATN2, LAMC2, ELMO1, ZFAND5, SLC12A2, SAMHD1

Decreased expression (250):
NFATC3 RPS4Y1 SPRED2 HOPX KDM5D HPGD SSBP2 NPM3 HMGCS1 SFTPB EIF1AY CHKB CXCL14 P4HB CNN3 PMP22 STAT3 SDC2 TNC GSTA4 RAPSN LGALS1 LIMA1 IFI44L EXPH5
TMEM158 FASN BCHE KIF20A SPINK2 CHI3L2 RXRA GLS XCL1 UAP1 CALML5 KANK2 MAOA STK26 DEGS1 FNBP1 PON3 MXRA7 ARNT2 ENO2 DDX3Y IL2RB CLCA2 TMEM45A COL4A2
RAB38 ABCG1 FAM3C CTSH SPINK5 SPRY1 KRT1 SERPINI1 CD164 SH3BGRL CD8A ALOX5AP COL4A5 GZMA SLC6A8 RPS5 ATP8A1 SNAP25 FCER2 CIT ENPP2 LSS CCL19 FAM30A TIMP3
IGSF3 BEX3 TGFBI CST7 SPTAN1 PGC PGGHG SRP72 ATP11B CCL13 LAPTM4B CAV1 AQP3 ENO1 TSPAN6 SQLE MAN2A1 RBPJ EGLN3 IMPA2 FGF13 ID1 UXT NVL FAM13A
IFT57 CCN3 ITGA6 NETO2 APLP2 REEP1 SDHAF3 HLA-B PRELID3B PRAME POSTN SEPTIN10 RPL10 ST3GAL5 CXCL13 SLC3A1 USP18 HMG20B CCR7 NUSAP1 RHOA SLIT2 STRN3 CCL5 DHRS11
LTF PTK7 LIMCH1 SPTSSA CD99 XPO7 RFC5 SLC39A6 ADARB1 PMF1 APMAP TAGLN2 PGCKA1 GGA1 ATXN1 PCP4 PTK2 CYP1B1 SFTPA2 DEAF1 ANP32A UBE2S ALDH1A2 ELP1 S100A2
GNAO1 FGFR3 ZNF266 LMO3 AKT1 DHCR7 RBM3 GCLC KRT2 CAPZB RAP2C DENND2B SFTPC BZW1 HLA-C AMD1 LITAF NKG7 STK17A SFTPD USP34 TM7SF2 RNASE1 MAD2L1 YES1
LORICRIN PLP2 NOVA1 TGFB1 FBXW2 CALML3 MFF GTF2A2 USP7 SMCHD1 CHP2 ILF2 RAB25 PRC1 PSMD10 CHN1 PIP ENTR1 KCNS3 MELK PRUNE1 DENND1B TSPAN9 KRT10 IRF8
EVL GLTP METAP2 KAT2B TPSAB1 HACD1 EZH2 DSG1 ACTN4 HPN ADIPOR2 CXCL9 TRMT11 PRMT1 NOTCH3 IFI44 CDC42EP3 MCOLN1 TMEM14B MOXD1 ISCA1 SUB1 KMO LMNB2 KLRK1
RUNX3 HSPA4L TENT4A KLHDC3 SEPTIN9 SRSF1 CNPY3 RACGAP1 DCLK1 CYP2B6 WIF1 ATP8B2 LDOC1 SCGB1A1 BMI1 PDE4B OGFOD3 MEX3D NUP160 GLO1 ACP6 TZMP1 CEACAM6 ZNF226 PTGER3
